Tacrine-24 mg/kg in Water-Rat-Liver-1d
Rattus norvegicus, Enrichr library DrugMatrix

Set type: genes differentially expressed in rat or human cells and tissues after a compound
Resource: https://ntp.niehs.nih.gov/drugmatrix/

Up-regulated or higher (287):
Tmem256, Mtarc2, Ctbp1, Mrpl53, Fbp1, Cpt1a, Polg, Mrpl16, Slc25a10, Rnf10, Ephx2, C5h1orf50, Pnp, Btbd1, Trir, Map2k5, Pigu, Egfr, UGT1A6, Pgrmc1, Slc39a8, Golga7, Sert1, HSD3B, Hadh,
Nit2, Adi1, Hbp1, Rnf5, Dnaja2, Ypel3, Lamtor1, Cept1, Slc46a1, Msrb1, Copa, Ugp2, Myh9, Dhtkd1, Cyp2c11, C3, Gk, Copb2, Ammecr1l, Zfp36l1, Prdx1, C17h6orf62-ps1, Hao2, Pnpla2, Stmp1,
Hacl1, C4bpa, Upb1, Furin, Ube2z, Apoe, Tmt1a, Cyp1a2, Azgp1, Slc4a4, Acadl, Pgrmc2, Cyp3a9, Acaa1b, Nsmaf, Cyp3a18, Hp, Lrp1, Uso1, Osgin1, Minpp1, Serping1, Eef2, Cops4, Echs1,
Yipf1, Enpp2, Oaf, Adamtsl4, Plekhb1, Ndufb8, Alad, Aldh3a2, Cebpa, Hexa, Cpb2, Dpys, Acsl1, Selenop, Htra1, Vegfa, Ei24, Usp18, Tspan12, Napa, Rpl10, Hadhb, Wbp2, Gnmt, Sypl1,
Rps15, Enpp1, Eci3, Slc16a1, Amacr, Cdh17, Fbxw11, Akr1c14, Orm1, Grhpr, Slc31a2, Col18a1, Cstb, Stradb, Pold4, Helz2, Tcp1, Acadm, Abcc2, C13h1orf115, Zbtb7a, Mrpl43, Apoa5, Cbfb, Rcl1,
Scp2, Slc25a25, Cyp2a2, Kmt2b, Ube2b, Eif5, Arap1, Serp1, Cyb5a, Rida, Xylb, Gsap, Smim14, Lgals8, Sult1e1, Nit1, Slc22a7, Psmd3, Amfr, Cpt2, Dohh, Hsd17b2, Canx, Pon1, Plpp3,
Rmnd5a, Clu, Pck1, Ang, Srsf5, Foxa2, Slc10a1, Baat, Dexi, Pccb, Rhoa, Gne, Emc3, Sds, Mtarc1, Txndc15, Cyp3a23-3a1, Slc25a20, Fndc3a, Hsd3b7, Ctsc, Cd1d1, F5, C1s, Mgat4b,
Dmgdh, Cyp2e1, Rac1, Acadvl, Hal, Fads1, Acads, Mpc1, Rack1, Kat2b, Scarb1, Smpd1, Gucy1b2, Sdf2l1, Tmem14c, Dpyd, Kdelr1, Nploc4, Nedd4l, SULT1C1, Ubqln1, Gpat4, Acox2, Ftcd, Pxmp4,
Rbp1, Abcb11, G0s2, A2m, Rab17, Hsd17b6, Slc66a2, Adh4, Pbld1, Insig2, Tsen34, Dram2, RGD1564906, LOC679725, Rmdn3, Crot, Apcs, Cyp4f6, Marchf6, Ldha, Plg, Ehhadh, Igfbp2, Grpel1, Gjb1,
Slc38a3, Cox19, Gckr, Eef1b2, Abca8a, Slc37a4, Apoa2, LOC682398, Cxxc5, RGD1565889, Papss2, Cdh1, Isca2, Tmed2, Atp6v1c1, Cyp51, Babam2, Ugt2b15, Hrg, Rnf19a, Tmem176a, Hipk1, Cd63, G6pc1, Cul3,
Pigr, Araf, Rhot1, Nr0b2, Serpina11, H1f0, Nfe2l2, Lyve1, Pttg1ip, Crym, Stac3, Atp5mc2, Os9, Slc25a30, Klkb1, Maob, Rps20, Prkd3, Ppm1b, Cpq, Nedd4, Fabp7, Cdc50a, C9, Bltp1,
Rnls, Tmem150a, Acox1, Itih3, Anapc11, Bri3, Wbp1l, Kynu, Abhd2, Slc27a2, Hectd1, Ahcy

Down-regulated or lower (313):
Copz2, Rnasek, Pts, Glod5, Prdx4, Atp5mc1, Nr1h4, Gsta3, Tprg1l, Psmb3, Ndufv2, Popdc2, Swi5, Rpsa, Echdc1, Ndufa10l1, Col4a1, Fasn, Ldhal1, Sod2, As3mt, Hmga2, Cox7b, Akr1a1, Snrpel1,
Alb, Serpina3m, Acp2, Cdc42, Tram1, Serpini2, Atp5f1d, Psmd2, Rpl23, Dusp2, Calm3, Esd, Rps3a, Sparc, Nsun2, Ndufa5, Fah, Acat1, RGD1565157, Uqcrh, Manba, Stbd1, Creld2, Pah, P4hb,
Rps11, Ndufb7, Uqcrc2, Fmo1, Pdia3, Ttn, Auh, Nrep, Mrpl42, Bkgd, Rps8, Cxcl12, Mrpl15, RGD1561181, Arhgef19, LOC120101643, Cth, Fetub, Rpl12, Ddc, Prph, Pgk1, Serpina3c, Atp5mf, Hnrnpk,
Tst, Snw1, Cycs, Tsku, Snx5, Pxmp2, Comt, Avpr1a, Micos10, Acaa2, Ubl4a, Psmc4, Taldo1, Gdi2, Psma2, Tubb4b, Scn4a, Etf1, Pacc1, Rpl32, Polg2, ARD1, Psme1, RT1-Da, Psmg1,
Ndufb11, Rpl39, Ppa1, Rpl29, Mrfap1, Acsl3, Ca3, Hspa5, Slc22a18, Gabarap, Txn1, Naxd, Me1, Calm2, Uox, Rab29, Ssr3, Ndufb5, Prodh2, Alcam, Guk1, Laptm4b, Gpha2, Prdx2, Timm8a1,
Psmb10, Vdac3, Chchd3, Slc22a1, Psme2, Macrod1, Adora3, Gda, Tarbp2, Ran, S100b, Stard10, Gsta2, Park7, Tln2, Csad, Cd74, Atp1b1, Dhrs1, Cp, Tmed7, Sult1a1, Tpt1, Kdelr2, Pabir1,
Asic3, Mat1a, C4bpb, Tacr1, Enpp3, Nlgn2, Msmo1, Itih4, Bsg, Ppp1r3c, Cyp7a1, Asgr1, Akr7a3, CES5, Fahd2a, Agxt2, Itpa, Akr1d1, Mrpl41, Agt, Sdhb, Cyp2c22, Pfkfb1, Mif, Kcna2,
Dgat2, Lamp1, Cisd1, Fam162a, Fth1, Vps51, Trappc1, Osbpl9, Urod, Adh1c, Gbe1, Ephx1, Mrpl21, Glyatl2, Mrps33, Perp, Gchfr, Ccl6, Mrps24, Psma6, C1qbp, Rrp7a, Lhpp, Mrps5, Psmb4,
Vamp4, Ndufs2, Nqo1, Fam98a, Acta2, Rnase4, Dus1l, Nptxr, Hspe1, Etfb, Cd14, Sumo3, Ethe1, Pgam1, Havcr1, Sult2a1, Dynll1, Dlat, Clpx, Tspan31, Lypla1, Tsc22d1, Gck, Rnaset2, Nme2,
Hebp1, Btf3, Immt, Hspb8, Pgap6, Tagln2, Sec11c, Phb2, St3gal6, Ndufs7, Ctsh, Aadac, Mgst1, Ghdc, Tmed9, Cox5a, Rtcb, Abhd8, Khk, Rpl6, Sod1, Cideb, Katnbl1, Zfp354a, Atp5f1c,
Srd5a1, Diaph1, Eif2s1, Rcbtb2, Apoc1, Apoo, Churc1, Ndufa3, Puf60, Rdh11, Vtn, Mtch2, Acly, Fh, Atp5mc3, Banf1, Mdh2, Stap2, Cavin3, Samm50, Sec11a, Gamt, Ttc13, Rexo2, Rps17,
Atp5po, Acss2, Rpl10a, Slc7a12, Apoa1, Vkorc1, Rab38, Cbs, Shmt2, Ssr2, Aox1, Bckdhb, Acsl4, Fabp1, RGD1309362, Cltc, Timm10, Fgb, Idi1, F10, Haao, Abi1, Enpep, Cmpk1, Pklr,
Cr1l, Hmgn1, Manf, Serpind1, Mvd, Tfrc, Plin3, Cfi, Ces1c, Urah, Mbl1, Spp2, Pmvk
